Gene set: CPC008 HT29 6H-ncgc00182393-01-10.0
Species: Homo sapiens
Database: Enrichr library LINCS L1000 Chem Pert
Set type: genes differentially expressed after treatment with a drug or compound
Resource: https://clue.io/

Up-regulated or higher (112):
- HERC6 (HECT and RLD domain containing E3 ubiquitin protein ligase family member 6)
- ADH5 (alcohol dehydrogenase 5 (class III), chi polypeptide)
- SPINK2 (serine peptidase inhibitor Kazal type 2)
- APOE (apolipoprotein E)
- RPL31 (ribosomal protein L31)
- CLN8 (CLN8 transmembrane ER and ERGIC protein)
- ITPR1 (inositol 1,4,5-trisphosphate receptor type 1)
- CDC40 (cell division cycle 40)
- POLR2J (RNA polymerase II subunit J)
- SPPL2B (signal peptide peptidase like 2B)
- TWF2 (twinfilin actin binding protein 2)
- SORBS3 (sorbin and SH3 domain containing 3)
- ADCY2 (adenylate cyclase 2)
- NCKAP1 (NCK associated protein 1)
- RITA1 (RBPJ interacting and tubulin associated 1)
- FAM149B1 (family with sequence similarity 149 member B1)
- HNF4G (hepatocyte nuclear factor 4 gamma)
- DICER1 (dicer 1, ribonuclease III)
- SLC30A10 (solute carrier family 30 member 10)
- AURKA (aurora kinase A)
- HNRNPAB (heterogeneous nuclear ribonucleoprotein A/B)
- CLEC4M (C-type lectin domain family 4 member M)
- DNASE1L1 (deoxyribonuclease 1 like 1)
- SOD2 (superoxide dismutase 2)
- AMZ2 (archaelysin family metallopeptidase 2)
- CLU (clusterin)
- SLC38A7 (solute carrier family 38 member 7)
- ENSA (endosulfine alpha)
- CCHCR1 (coiled-coil alpha-helical rod protein 1)
- ASXL2 (ASXL transcriptional regulator 2)
- LYRM1 (LYR motif containing 1)
- IGHM (immunoglobulin heavy constant mu)
- CCL25 (C-C motif chemokine ligand 25)
- BET1 (Bet1 golgi vesicular membrane trafficking protein)
- SRC (SRC proto-oncogene, non-receptor tyrosine kinase)
- CD81 (CD81 molecule)
- CCKAR (cholecystokinin A receptor)
- AKAP8L (A-kinase anchoring protein 8 like)
- APEH (acylaminoacyl-peptide hydrolase)
- C11ORF48
- GPC1 (glypican 1)
- CEP68 (centrosomal protein 68)
- UBE2C (ubiquitin conjugating enzyme E2 C)
- SH3BP5 (SH3 domain binding protein 5)
- FN1 (fibronectin 1)
- CDHR1 (cadherin related family member 1)
- ZNF586 (zinc finger protein 586)
- ANKRD12 (ankyrin repeat domain 12)
- C5 (complement C5)
- HSP90B1 (heat shock protein 90 beta family member 1)
- INTS3 (integrator complex subunit 3)
- REG1CP (regenerating family member 1 gamma, pseudogene)
- SQLE (squalene epoxidase)
- CLN3 (CLN3 lysosomal/endosomal transmembrane protein, battenin)
- HLF (HLF transcription factor, PAR bZIP family member)
- PODXL (podocalyxin like)
- CSHL1 (chorionic somatomammotropin hormone like 1)
- DNAI2 (dynein axonemal intermediate chain 2)
- EPHA3 (EPH receptor A3)
- FBXL12 (F-box and leucine rich repeat protein 12)
- XYLB (xylulokinase)
- ALDOB (aldolase, fructose-bisphosphate B)
- HOMER2 (homer scaffold protein 2)
- DNAJC9 (DnaJ heat shock protein family (Hsp40) member C9)
- CASP6 (caspase 6)
- HEBP1 (heme binding protein 1)
- ATG9A (autophagy related 9A)
- RFX1 (regulatory factor X1)
- AASS (aminoadipate-semialdehyde synthase)
- SMC1A (structural maintenance of chromosomes 1A)
- MIA2 (MIA SH3 domain ER export factor 2)
- HSPH1 (heat shock protein family H (Hsp110) member 1)
- NREP (neuronal regeneration related protein)
- CMKLR1 (chemerin chemokine-like receptor 1)
- PRX (periaxin)
- CFH (complement factor H)
- CAPZA2 (capping actin protein of muscle Z-line subunit alpha 2)
- PTK2B (protein tyrosine kinase 2 beta)
- NALF1 (NALCN channel auxiliary factor 1)
- LOXL1 (lysyl oxidase like 1)
- SLC38A6 (solute carrier family 38 member 6)
- POLG2 (DNA polymerase gamma 2, accessory subunit)
- POLR3F (RNA polymerase III subunit F)
- SRGN (serglycin)
- ERLIN1 (ER lipid raft associated 1)
- ERC2 (ELKS/RAB6-interacting/CAST family member 2)
- CD84 (CD84 molecule)
- PHGDH (phosphoglycerate dehydrogenase)
- AZGP1P1 (AZGP1 pseudogene 1)
- UTP25 (UTP25 small subunit processome component)
- AKAP9 (A-kinase anchoring protein 9)
- PLP1 (proteolipid protein 1)
- TCERG1 (transcription elongation regulator 1)
- HLTF (helicase like transcription factor)
- AMT (aminomethyltransferase)
- IFNA2 (interferon alpha 2)
- BSPRY (B-box and SPRY domain containing)
- PMM2 (phosphomannomutase 2)
- CREB3L1 (cAMP responsive element binding protein 3 like 1)
- GDI2 (GDP dissociation inhibitor 2)
- RBMX (RNA binding motif protein X-linked)
- EP300 (EP300 lysine acetyltransferase)
- AKR1B1 (aldo-keto reductase family 1 member B)
- MNAT1 (MNAT1 component of CDK activating kinase)
- TSPAN3 (tetraspanin 3)
- GAS2 (growth arrest specific 2)
- SLC22A1 (solute carrier family 22 member 1)
- ARHGEF3 (Rho guanine nucleotide exchange factor 3)
- ERGIC3 (ERGIC and golgi 3)
- AP1M2 (adaptor related protein complex 1 subunit mu 2)
- POP5 (POP5 ribonuclease P/MRP subunit)
- CTBP1 (C-terminal binding protein 1)

Down-regulated or lower (39):
RECK, JADE2, EYA2, YRDC, MAPKAPK2, NPRL2, KCNJ16, IGF2R, BRD4, COPS7B, HUNK, CXCR5, NUS1P3, CCDC40, MTCL1, DCPS, ACOT7, COPS8, PSMD10, ATXN2L, L1CAM, NRIP3, PRMT8, TM4SF1, AURKA,
ANK2, ITCH, DCP1A, B4GALT7, TEAD3, PRAMEF11, PLCB3, CCDC33, BECN1, ABCC6, TP53BP1, NOS3, CHRNG, LMX1B
